BRD-K14109347_LY2603618_HT29_24_h_3.33_um
Homo sapiens, Harmonizome dataset LINCS L1000 CMAP Signatures of Differentially Expressed Genes for Small Molecules

Set type: small molecule perturbation
Association: gene-small molecule associations by differential expression of gene following small molecule perturbation
Measurement: gene expression by L1000 assay

Increased expression (29):
- 1060P11.3
- CCN1 (cellular communication network factor 1)
- CXCL8 (C-X-C motif chemokine ligand 8)
- DIRAS3 (DIRAS family GTPase 3)
- EBP (EBP cholestenol delta-isomerase)
- EGR1 (early growth response 1)
- FOLR1 (folate receptor alpha)
- FOSB (FosB proto-oncogene, AP-1 transcription factor subunit)
- G0S2 (G0/G1 switch 2)
- HDGFL3 (HDGF like 3)
- HSP90B1 (heat shock protein 90 beta family member 1)
- KAZN (kazrin, periplakin interacting protein)
- KIF20A (kinesin family member 20A)
- LAMC1 (laminin subunit gamma 1)
- LAPTM4B (lysosomal protein transmembrane 4 beta)
- NTS (neurotensin)
- P4HB (prolyl 4-hydroxylase subunit beta)
- PEBP1 (phosphatidylethanolamine binding protein 1)
- PIR (pirin)
- PLK1 (polo like kinase 1)
- PSRC1 (proline and serine rich coiled-coil 1)
- SLC25A14 (solute carrier family 25 member 14)
- SLC7A11 (solute carrier family 7 member 11)
- SPTBN1 (spectrin beta, non-erythrocytic 1)
- TARP (TCR gamma alternate reading frame protein)
- TNFAIP3 (TNF alpha induced protein 3)
- UCHL1 (ubiquitin C-terminal hydrolase L1)
- URI1 (URI1 prefoldin like chaperone)
- VDAC1 (voltage dependent anion channel 1)

Decreased expression (36):
PNMA2, FRZB, MXRA5, ARHGDIA, LUM, NAT1, HPGD, HLA-DPA1, HLA-DQB1, CTSK, SULF1, ADAM12, CRYBG1, COL5A1, ATP1B1, FOXO3, CA2, PMP22, HLA-DQA1, SLC39A8, CD24, LYZ, CD9, MME, KRT19,
PRKCA, EMP1, GATM, CLMN, UBE2G1, MFAP2, PPP1R3C, SERPINA1, ASPN, DNAJC12, PIP
